Perturbed factor: MYC (DataSet_01_231)
Species: Homo sapiens
Database: KnockTF
Method: differential expression after knockdown or knockout of a transcription factor or cofactor; direction is not given

Most changed genes, in the source's order (499):
PCK1, LGALS12, ADIPOQ, TMEM255A, LPL, PLIN1, HCP5, CA2, PPP1R1A, IGF1, PCSK9, THRSP, KRTAP1-5, ZNF117, CEBPA, MGARP, FABP3, PRKAR2B, ANKRD1, ITIH5, GPD1, PLIN4, NCEH1, CXCL1, ACTC1,
LBP, PDE3B, RETREG1, IGFBP5, FKBP1B, KLB, G0S2, ELOVL6, SLC12A8, CXCL8, TPRG1, LRRN4CL, CEMIP2, IFI27, HSD11B1, CXCL6, SLC18B1, GPI, C6, EVI2A, CA3, BEX2, CHI3L2, SST, CPA4,
FABP5, LPIN1, RASD1, ENO2, AOC3, ITGA7, ANKRD33B, CYFIP2, SHTN1, NPR1, ASPN, PLAAT3, VIT, DUSP4, MRAP, GCOM1, IL7R, ABCD2, TXNIP, TMEM170B, CGREF1, PTGFR, EVI2B, MAFB, PF4V1,
PODXL, CCL2, CILP, ARPC1B, OCIAD2, SLC46A3, RAB33A, TMEM150C, SEC11C, COXFA4L3, LMBR1L, CLCA2, OXTR, LIPG, ZNF436, EVA1A, AQP7, AKAP19, UCP2, PMAIP1, PAMR1, DHTKD1, ALDH1A1, AASS, IL15,
FKBP14, PALMD, KBTBD11, ACSS2, SMOC1, TLR4, PARM1, GPAM, GPBAR1, PLPP4, COL21A1, KCNMB4, PRR15, SCD, RUBCNL, LOC730755, PCDH10, TSPAN15, RDH5, PCYT2, GLDN, FGFBP2, MICB, ADA2, CPVL,
HS3ST2, SLC16A4, PEAR1, SERTAD4-AS1, NANOS1, ATL1, LIMS2, TM7SF2, HAS1, SLC19A3, INHBB, ACACB, RGL1, SNX10, IGFBP6, VEGFD, JAM2, BST2, ELOVL3, AOC2, QPCT, CITED1, HP, ZBED3, GGH,
TDRD7, NRK, AOX1, PNPLA3, SLC7A7, ARSI, GPD1L, CTSS, ITGA5, UNG, RRAGD, HLA-F, SLC2A3, PIP4K2C, TOB2, RPL22L1, B3GALT2, DCLK1, TNFRSF1B, CIMAP3, DCXR, PLA2G15, PDK4, GHR, ACVR1C,
ACAT2, PLAAT5, TMEM97, DOCK11, SOX9, FBXO32, SYNE3, OMG, CNTNAP1, DGAT2, PC, SUSD1, DLAT, MRAS, PLXDC2, PEG10, VKORC1L1, RASL11A, XPNPEP2, CD1D, MGP, LYN, CLU, RELN, PDP2,
OGN, HAVCR2, HACD4, AXL, NOX4, MTUS1, GIMAP2, EFHD1, OLFML1, RBP4, KCNS3, TAP1, CYP19A1, CDCA7L, BCAS4, ATP6V0E2, CITED2, NEGR1, EDIL3, DMKN, PSTPIP2, KCND3, CYB5A, RAC3, TTLL7,
BMPER, GAS2L3, HLA-B, STAT4, GCAT, AGTRAP, ZNF469, TXLNG, C2CD2, STX3, CD200, BLOC1S6, NXPE3, KCND2, KIF7, DNAAF9, FOXQ1, HAS2, GALC, GCA, TREM1, COL4A4, HLA-DPA1, MFSD6, TNFRSF12A,
CA12, VAMP8, TOR1B, POLR1E, RAB3B, ASS1, HHAT, FMO1, IL1B, GRB14, TLCD4, BTN3A2, APCDD1, COL6A2, MORN4, EMB, AQP3, TUFT1, ADH1B, ADIRF, AP1S2, MATN3, FADS1, CLMN, MT1M,
SBSN, SPOP, FGL2, DUSP5, ULBP2, HLA-DPB1, CRYAB, DNAJB4, ZNF106, SEMA3G, MLLT11, CDO1, MARCKSL1, ABAT, GPC4, ZFPM2, FMO2, H3C10, MAMDC2, NEU1, DUSP6, SERPINE1, CTH, DDR1, FABP4,
BTN3A3, HSPB6, GPRC5A, KDSR, ALKBH2, HMGCS1, APOL1, FZD6, SERPINA3, RAB27B, RHOU, ENC1, ACSF2, ST6GALNAC5, SUCO, P4HTM, PLSCR4, GYG2, FKBP7, DESI1, RIT1, FRMD3, PRELID3B, PPP1R14A, SHISA2,
MDFIC, SPAG4, RRM2, MX1, LOC84989, SORT1, MALL, EPHA2, PTGS2, SLC16A2, NRIP3, ITM2C, RARRES1, AGT, TENM4, SLC2A6, PREB, PRSS35, ZNF204P, PCTP, CPB1, LEPR, CXCL2, NPR3, NDNF,
SLC17A5, CFH, NOG, C5orf46, PTPRN2, SLC26A11, DCHS1, CDH12, CACNA2D3, FIBIN, HTATIP2, WFDC1, MAP2K6, NFIC, FAF2, CNR1, PSMB9, RNF125, CLDND1, PTGER3, INSIG1, ELOVL4, LOC339929, KIAA0319L, PLAU,
LRP10, VOPP1, AMN1, PPP1R13L, LINC00312, LIMS1, IFI6, STYX, SSTR1, SNHG15, ANO3, TMEM205, MBOAT1, TPST2, PELI2, ZNF600, HADH, RAB40B, TMEM51, SPP1, FAM24B, HLA-C, KLF15, REPS2, ATP1B1,
ATG4A, SLC27A3, PRL, MFAP4, LBR, BNIP3, CORIN, SHMT1, SDSL, TRPC4, ARRDC2, C17orf100, GDPD1, LY96, CDKN2C, CPT1C, P3H2, MTARC1, REEP4, LSS, MAP2, GPER1, MGLL, ACKR4, FBXL2,
BANK1, ACYP1, ADAM32, MCOLN3, KRT18, BASP1, TESK2, POLD2, LVRN, IP6K2, BST1, C12orf75, AHR, C19orf12, SPRY1, WDR54, SCG5, SLC9A8, PDPN, RUSC1-AS1, CHI3L1, RTN4RL1, PHLDA1, TMEM101, B4GALT5,
TSHR, SYNC, TNFAIP6, NFIB, TNFRSF10D, C2orf68, FAM107B, CDNF, KCNK6, CYB5R2, SLFN5, LOC283050, DPYSL2, SFRP2, CFD, PLAUR, GCHFR, PGAP6, NFKBIE, NLRC5, GGT5, NAGPA, DKK1, TAF4B, RCAN3,
BDH1, ALDH1B1, CLCN5, FLNB, BDNF, SGPL1, DONSON, ATP6V0B, FUT4, LOC728723, RBMXL1, PPP1R26, TFPI, MLXIPL, FAM131B, SUGCT, IFITM1, LCOR, FKBP2, PAIP1, RAB9B, FNDC4, SYTL2, NEK7
